CPC001 VCAP 6H-lfm-a12-10.0
Homo sapiens, Enrichr library LINCS L1000 Chem Pert

Set type: genes differentially expressed after treatment with a drug or compound
Resource: https://clue.io/

Up-regulated or higher (11):
- ZNF821 (zinc finger protein 821)
- ABCA1 (ATP binding cassette subfamily A member 1)
- ZXDB (zinc finger X-linked duplicated B)
- PPP1R7 (protein phosphatase 1 regulatory subunit 7)
- HNRNPH2 (heterogeneous nuclear ribonucleoprotein H2)
- AKAP13 (A-kinase anchoring protein 13)
- KAZALD1 (Kazal type serine peptidase inhibitor domain 1)
- ESR1 (estrogen receptor 1)
- BABAM2 (BRISC and BRCA1 A complex member 2)
- ARHGDIA (Rho GDP dissociation inhibitor alpha)
- ZXDC (ZXD family zinc finger C)

Down-regulated or lower (2):
- CYP51A1 (cytochrome P450 family 51 subfamily A member 1)
- KHDRBS3 (KH RNA binding domain containing, signal transduction associated 3)
